Supplemental, PMC6657420 (Tablesupplemental)
Homo sapiens, Enrichr library Table Mining of CRISPR Studies

Study: PMC6657420
Set type: hits from tables of published CRISPR screens

Genes (134):
EP300, FAT2, PDE4DIP, MUC17, ARID1A, KMT2C, LAMA2, ELF3, FGFR3, CSMD2, DNAH8, ATM, BLTP2, PLEC, MUC16, ADGRV1, EFCAB5, CSMD3, SPEN, CHD7, ASXL2, RYR2, BRCA2, UBR5, GCC2,
HMCN1, LRRC7, AHNAK, FAT3, TRERF1, COL7A1, NFE2L2, CDKN1A, LRP1B, ANKRD11, NKTR, AKAP9, XIRP2, CHD2, DST, ERBB3, CREBBP, LRP2, ASH1L, DSCAM, KALRN, CHD6, TTN, DENND5B, BLTP1,
FRAS1, FREM2, KLF5, DNAH2, RYR3, LAMA3, SYNE2, ABCA13, TNXB, KMT2B, TSC1, OBSCN, VPS13D, ERCC2, CUBN, KMT2D, MYCBP2, NF1, ACACA, MDN1, AHNAK2, FBXW7, DNAH11, MYH9, ARHGAP35,
FAT4, MED12, PCNT, COL6A3, SYNE1, ADAMTS12, VPS13B, WDFY3, DIDO1, DNAH3, TCHH, STAG2, COL6A6, MACF1, NCOR1, RYR1, ERBB2, BIRC6, FLG2, SPTA1, SPTAN1, SACS, SRCAP, NALCN, HYDIN,
UBR4, RELN, RXRA, ANK2, HRNR, FLG, ARID2, MPDZ, KDM6A, AFF3, RB1, CELSR3, ZFHX4, LYST, NCOR2, DSP, HERC1, RARG, DMXL2, PIK3CA, PKHD1L1, TP53, USH2A, PCLO, LRP1,
UTP20, DNAH5, SCN1A, FAT1, ZZEF1, FBN2, TENM2, KMT2A, ADCY2
